# testosterone_mouse_liver_GSE13388_ligand:159

Organism: Mus musculus
Source: Enrichr library Ligand Perturbations from GEO
Set type: genes differentially expressed after treatment with a ligand
Resource: http://www.ncbi.nlm.nih.gov/geo/

Up-regulated or higher (235):
Rab5if, 1200015M12Rik, Atp5mj, Prss3b, Abcd3, Abcg2, Acsl1, Acsm1, Acta1, Adh4, Adtrp, Akr1c6, Alas2, Alb, Aldh1a1, Aldh1a7, Aldob, Amacr, Amy2a4, Aox1, Aox3, Apoa1, Apoa2, Apob, Apoc3,
Apoe, Apom, Arl6ip1, Atp2a2, Atp5mc1, Atp5mk, Azgp1, Bcl6, Blvrb, Bud31, C6, C8a, C8b, C9, Calr, Cdo1, Cela1, Cela2a, Cela3b, Ces1f, Ces2a, Ces2c, Ces3b, Chchd10, Chchd2,
Chpt1, Nat8f5, Comt, Cope, Cox6a1, Cox6c, Cox7a2, Coxfa4, Creb3l3, Creld2, Crot, Csad, Cyp27a1, Cyp2c50, Cyp2c54, Cyp2d10, Cyp2d9, Cyp2e1, Cyp2f2, Cyp3a11, Cyp3a25, Cyp4a12a, Cyp4a14, Cyp7b1, Cyp8b1,
D18ERTD232E, Dnaja1, Dnajb11, Dnajb9, Dnajc3, Dnase2a, Dstn, Dusp1, E430024C06RIK, Ech1, Efna1, Egfr, Elovl3, Ephx1, Ero1b, Etfbkmt, Fabp1, Fdx1, Fga, Fgg, Fh1, Foxa3, Fth1, Ftl1, G6pc1,
Gc, Gclc, Gde1, Gjb1, Gjb2, Glo1, Glyat, Gm10335, GM19420, Gm4076, Gm5526, Gm6402, Gm6788, Gpx1, Gpx4, Grhpr, Gsta3, Gstp1, Gulo, H2bc13, H6pd, Hadhb, Hao1, Hax1, Hba-a2,
Hbb-b1, Hectd1, Herpud1, Hp, Hpx, Hsd17b12, Hsd3b3, Hsd3b5, Hsd3b6, Hsp90b1, Hspa1b, Hspa5, Hspa8, Igfbp1, Igfbp2, Inmt, Insig2, Iscu, Keg1, Klkb1, Lap3, Ldha, LOC100504949, LOC630855, Lrg1,
Manf, Mgst1, Mlf2, Msrb1, MARC2, Mug3-ps, Mug1, Mup10, Nat8, Ndufa3, Neat1, Nme2, Nop10, Nox4, Nr0b2, Nudt7, P4hb, Pdia3, Pdia6, Phyh, Plin2, Pnpla7, Ppia, Ppib, Prdx5,
Try5, Psmb7, Psmd8, Ptma, Pzp2, Rabac1, Rbp4, Rcl1, Retsat, Rpl22l1, Rpl36al, Rpl4, Rplp0, Rplp1, Rps14, Rps3, S100a10, Sar1b, Scp2, Sec23b, Sec61g, Selenof, Selenop, Serp1, Serpina12,
Serpina1a, Serpina1b, Serpina1c, Serpina3k, Slc17a3, Slc22a30, Slc25a47, Slc27a2, Slc35b1, Slco1a1, Snap47, Sqstm1, Ssr3, Stard10, Syvn1, Hc, Tdo2, Tfg, Tmem205, Tmem243, Trf, Trp53inp2, Tsc22d1, Ttc39c, Ttr,
Uba52, Ubc, Ugt2b1, Ugt2b34, Ugt2b5, Ugt3a2, Uso1, Wfdc21, Xbp1, Zfp36

Down-regulated or lower (365):
Gm10268, LOC100503721, Lcat, Btd, Rpl35a, Amdhd1, Hao2, Mup3, Dcn, Rpl36a, Adipor2, Rpl13a, Itih3, H2-K1, Park7, Itih1, Tecr, Akr1c20, Slco1a4, Ctsc, Ftcd, F10, Eef2, Bsg, Tgtp1,
Ly6a, Ndufb8, Dgat2, Tmem176b, Mpc2, Angptl8, Tat, Tm6sf2, Txn1, Slc38a4, Haao, Itih2, Rpl31-ps12, Ppp2r5a, Cyp2b9, Cd36, Scpep1, Fmo3, Pigr, Swi5, Cyp2b13, Pygl, Nfe2l2, Cbs, GM3601,
Kng1, Ctss, Rpl14-ps1, Agxt, Cyp17a1, Rgn, Serping1, Agmat, Bhlhe40, Ndrg2, Gm13363, Eci3, Ambp, Tlcd2, Rtn4, Tmsb4x, Grn, Orm1, C2, Slc39a4, Rida, Slc2a2, Acot3, Aldh6a1, Cyp2c70,
Echdc3, Qdpr, Ei24, Ctsz, Apoa5, Ces1g, Lect2, Dhrs7, Vnn3, Rpl17-ps9, Fads2, Rpl24, Ang, Itih4, Galt, Tapbp, Oat, Atp5pd, Ifitm2, Gpld1, Pxmp2, Cyp2c38, Btg1, Tab2, Apoc4,
Hibadh, Igkj1, Ebp, Plpp3, Mmd2, Agt, Cept1, 0610005C13Rik, Acss2, Id3, Sult3a1, Gcdh, Cth, Dhrs3, Gstz1, H2-Q10, Amy1, Psme1, Gcsh, Idh2, Lgals9, Apof, Ppp1ca, Tfr2, Cyp4a10,
Gstt3, Igfbp4, Cfhr1, Hadh, Lipc, Gsta4, Dcxr, Slc16a7, Acat2, Ahsg, Pank1, Cd74, Nnmt, Hacl1, Sqor, Atp5pb, Slc25a3, Cyp2a12, Pcbd1, Pm20d1, Glud1, Pink1, Gsto1, Hamp, Hamp2,
Ero1a, Plg, Fmo1, Tob1, Dcaf11, Slc47a1, Ube2r2, Psen2, Ctsl, Sardh, Sc5d, Cyp2b10, Sds, Ebpl, Slc27a5, AW112010, Ndfip1, Slc22a26, Gamt, Gm8225, Sult2a2, Papss2, Ttpa, Id1, Enpep,
Foxa2, F5, C3, H2-Eb1, Cyp2d26, Afm, Sult1a1, Idh1, Bhmt2, Hsd3b7, Pemt, Fah, Psmb10, Pon1, Gckr, Cyp1a2, Mt2, Lgals1, H2-T22, Thrsp, Mcfd2, Fgl1, Prlr, Apcs, Fau,
Abhd14b, Mpc1, Acnat2, Dpyd, Spp1, Asl, Apon, Aldh4a1, Rps28, Rnf128, Vtn, Pgrmc1, Slc25a15, H2ac18, Hsd11b1, Mthfd1, Tmt1b, Iah1, Nr1i3, Phlda1, Serpinf2, Cnbp, Cmbl, Dap, Acsl5,
Iyd, Golga7, Tm7sf2, Pltp, Proz, Serpinc1, Tcl1b3, Aco1, Got1, Abcc3, Slc40a1, Cers2, Pdk1, Apol9b, Ctsh, Slc22a29, Aldh3a2, Cd1d1, Fads1, H2-T23, Ttc36, BC089597, Igf1, Ugt2a3, Prodh,
Serpina6, Raet1a, Asgr1, Hrg, Serpina3m, Acot13, Slc10a1, Gm3150, Gpt2, Nipsnap1, Coq8a, Aass, Bkgd, Psme2, Eci2, Rdh7, Acly, Mid1ip1, G0s2, Otc, Paics, Hal, Ehhadh, Mt1, H2-L,
Cyp2c68, Elovl5, Akr1d1, Pck1, Ccl9, Pah, Sdc1, Lpcat3, Rarres2, H2-Aa, Upp2, Mbl2, Npc2, Aldh1l1, Prom1, Hspd1, Aldh8a1, Camk1d, Hmgcs1, Laptm4a, Fetub, Cyp3a44, Sult1d1, Rpl27a, Sfxn1,
Cyp3a13, Smoc1, Dbt, Aqp8, Aldh9a1, Tcn2, Ass1, Fasn, Ctsb, Tst, Tkt, Slc38a3, Clpx, Sdhb, Mrpl27, Rps27a, Ces1e, Alad, Cyp2c37, Scd1, Ppp1cc, Etfb, Irgm2, H2-D1, Mdh2,
Gstt1, Gas6, Mat1a, Cyp2a5, Ces1d, Gstk1, Cyp7a1, Gatd3a, Kyat3, Acox1, Errfi1, Ces1c, Tm4sf4, Por, Cyp3a41b, Slc29a1, F7, Rnaset2a, Rnase4, Tmbim6, Igtp, Shmt1, Gstm1, Ndufa2, Hmgn1,
F2, Srebf1, Slc22a27, Serpinb1a, Gpt, Bckdhb, Serpinf1, Nat8f1, Arg1, Ifitm3, C4b, Dhcr7, Hgfac, Iigp1, Ugt1a10

Study: GSE13388
